dicycloverine
Homo sapiens, DSigDB

Evidence: expression signature from Connectivity Map microarrays

Up in MCF7 cells (19):
- GDF15 (growth differentiation factor 15)
- DDIT4 (DNA damage inducible transcript 4)
- ATF3 (activating transcription factor 3)
- FOS (Fos proto-oncogene, AP-1 transcription factor subunit)
- EGR1 (early growth response 1)
- BHLHE40 (basic helix-loop-helix family member e40)
- IFIT1 (interferon induced protein with tetratricopeptide repeats 1)
- VEGFA (vascular endothelial growth factor A)
- AKIP1 (A-kinase interacting protein 1)
- TNFAIP3 (TNF alpha induced protein 3)
- PMAIP1 (phorbol-12-myristate-13-acetate-induced protein 1)
- JUN (Jun proto-oncogene, AP-1 transcription factor subunit)
- SLC7A11 (solute carrier family 7 member 11)
- DDIT3 (DNA damage inducible transcript 3)
- NUAK2 (NUAK family kinase 2)
- DUSP1 (dual specificity phosphatase 1)
- INHBE (inhibin subunit beta E)
- OASL (2'-5'-oligoadenylate synthetase like)
- MAFF (MAF bZIP transcription factor F)

Down in PC3 cells (3):
- APP (amyloid beta precursor protein)
- ATRX (ATRX chromatin remodeler)
- USP12 (ubiquitin specific peptidase 12)

Up in PC3 cells (22):
CD55 CCN1 SLC16A1 ADK TMED7-TICAM2 CXCL8 HERPUD1 SERPINE1 OASL DNAJB9 SGK3 KLF5 TBL1XR1 DUSP5 PPP1CB DDIT3 TGFB2 TMEM156 TMED7 DENND3 HSPA5 C8orf44-SGK3
